Organism: Homo sapiens
Source: Harmonizome dataset LINCS L1000 CMAP CRISPR Knockout Consensus Signatures
Set type: gene perturbation
Association: gene-gene associations by differential expression of gene A following perturbation of gene B
Measurement: gene expression by L1000 assay

Increased expression (249):
TLCD3A, SIRT3, PCNA, CHI3L1, NFKBIE, UCHL1, FGG, CP, GAL, MPZL2, CD40, RGCC, G0S2, CXCL9, MET, IMPA2, RNF128, CYP4B1, ALB, SLC6A8, PRDX2, KRT15, KCNJ15, ADIRF, IGFBP5,
IDO1, TNC, ID1, NPTX2, DUSP2, RAB13, SPINK1, AKR1C2, CA2, LYZ, ADGRG2, CA12, SLC38A1, HOPX, ARNT2, SELENOP, GSTT1, FGFR3, BMP2, ASPH, CST7, FXYD2, AKR1C1, FGB, CLDN10,
TBL1X, XCL1, ORM1, MMP9, CYP1B1, ST6GAL1, MS4A3, DMTF1, FGA, NFATC3, CCL4, S100A2, PRKD3, BMERB1, ELANE, RBM47, SDC2, GNAS, RIDA, CA9, SETBP1, NDUFV2, PPP1R16B, PGD, ANPEP,
PTGS2, AHNAK2, GSTA1, BTF3P11, GNLY, CST6, POLR2D, TP53TG1, GZMH, HYAL1, CSTB, CXCL13, IL1RN, PDCD10, TMEM243, GARS1, SCNN1A, TXN, SLC4A4, MREG, CLEC5A, SALL1, PHACTR2, TUBA4A, GLUL,
SERPINB5, GALNT14, ALDH2, PLPP3, LEPROT, SLBP, CCL19, SELENBP1, SUPV3L1, GPNMB, SLC2A1, LPAR1, CHKB, EIF5B, A2M, MIR22HG, LMAN1, GSPT2, TTR, ASS1, SPINK5, CLDN1, SMCO4, GZMB, TNFAIP6,
ALAS2, TBL1XR1, PLOD2, RNF130, TRAPPC4, DAXX, CDS2, PHKA2, ELOB, BPGM, TCF4, GAREM1, BHMT2, AUTS2, VAMP1, CYB5R2, PKP1, PDZK1IP1, DENND1B, NQO2, TPSAB1, BIRC3, IL1B, CDA, HCRT,
LSM1, AHSG, SERPINA1, TSPAN8, NKG7, SNX7, MMP12, CRP, HAL, TGM2, CDH6, TGFBI, MECOM, TXNL1, STOM, ACAD8, EGLN3, PELO, PFN2, RGS13, CD44, PRTN3, PSCA, RASA4, RARRES2,
APOH, EFNA4, EOLA2, RPS26, C14orf132, ABAT, EOLA1, DEFB1, ASAP1, COL6A1, CETN2, RBBP8, NUDT9, MT1X, HGSNAT, MUC5AC, MXRA7, ARG2, CYB5A, RPS6KA3, FOXG1, SH3BGRL3, ACOT13, LBH, SOX11,
KCNJ16, TXNDC9, KLRF1, ARMCX2, TIMP3, CDH1, TAL1, ACVR1B, CRYBG1, ASGR1, C1orf54, HGD, MB, LAMTOR3, NDUFB6, NRBF2, IDS, CPA3, RASGRP1, PPP1R3C, SLCO4A1, AGT, TXNL4A, CYP26B1, TNFAIP8,
KRT1, DNAJA3, ECHDC3, PLVAP, MXRA5, TGIF1, SFTPD, GPR87, PLPP1, VAMP5, HSPA1A, RBPMS, SPRR1B, SLC6A14, NIT2, SCEL, RBPJ, NDRG1, XPO7, THAP9-AS1, ITGA2, GBA1LP, MBD2, TMT1A

Decreased expression (248):
MEF2C, RB1, IFIT1, IFI6, ISG15, ADI1, EIF5A, CASP10, MX1, THBS1, OAS2, RSAD2, PIP5K1B, STK10, HERC5, GATA6, PDGFRA, CCP110, GPM6A, LAMP5, NID2, PDLIM3, HERC6, REEP1, QPRT,
PLXNC1, PDZRN3, LGALS3BP, PLAT, LGALS13, TNNC1, BMI1, ENC1, BST2, CKM, COL4A5, MLPH, MX2, AEBP1, SLN, ALCAM, TPM4, BAMBI, IFIT3, MMP11, MYB, GUSBP3, DAPK1, KLF2, SCUBE2,
PROM1, RARRES1, XAF1, EEF1A2, TNNT1, RNF144A, TTN, LGALS1, NR1D2, SFRP4, OAS1, ITGAM, IFIT5, ICAM2, RTN2, HOXB6, MYBPC1, OSR2, PIK3R1, SRPX, IFI44L, CCN2, NCF4, SUB1, ADAMTS1,
RNF167, MS4A4A, SYT1, APOD, MS4A6A, LMCD1, PSIP1, ACTA1, USP18, LY86, TRIB2, PTP4A3, LDLRAD4, CDC20, ASCL1, ABCG2, IFI35, F12, FBN1, SERHL2, MYL1, COLEC12, MAP7, SORT1, ADCY7,
GAD1, ATP8A1, SAMHD1, RGS4, CCL8, C1orf115, RHOBTB3, DPEP1, PALLD, PDZD2, DCN, CST3, C1QA, HOXB7, SRC, SLC5A6, CDC42, CDC42SE1, IFI27, PMP22, BASP1, RABGAP1L, EFHD1, TMOD1, CES3,
WASHC4, SELL, TNNC2, NLGN4X, NAV3, CAPN3, PRAME, DACH1, EMP3, CXCL12, ZEB2, SVIL, HPSE, PDGFRL, ZBTB38, OAS3, TRIM36, RPS6KA5, PODXL, TAGLN, VLDLR, ACTN2, ERP29, SMARCA2, CD300A,
CD36, PIP4K2A, PIEZO2, GRIA2, CD163, MAP3K5, VSIG4, NEFH, ZNF652, SFRP1, HOXC6, FAR2, TDRD7, YTHDF1, COQ8A, LGR5, ARID4A, CHST15, IFI44, PLEKHB1, CYBA, PPP3R1, CD4, CTNNB1, AMPD1,
RUNX1, MFHAS1, DIPK1A, KLK6, CD48, NR2F1, SOX10, SERPINA3, PRR11, PLA2G2A, SELPLG, BIN1, RIGI, SERPINA5, STXBP2, SLC7A5, FRMD4B, CASQ2, PRR7, MAGEA3, TUBB4A, GFPT2, PARP12, ZIC1, CLGN,
PRMT2IP, SCN3A, STXBP6, IKBKE, AP1S2, SP110, PREPL, HDAC9, TPD52, MARCKS, GALNT10, SLC39A4, COL10A1, TNFSF10, CELF2, RGS1, F13A1, TNFSF4, USP32P2, SLC12A2, MARCHF3, IRF7, PPFIBP1, ANK2, KLK10,
C3AR1, SYNM, IKZF1, AOX1, UGCG, MDK, CX3CR1, MAGEA12, ERBB4, TIMM22, RRBP1, TSPAN4, AKAP8L, CLIC5, SOX17, TLR7, CD302, WASL, SP100, NFAT5, LCP2, ATP2B1, LGALS9

Gene list: CTSS
cathepsin S. The protein encoded by this gene, a member of the peptidase C1 family, is a lysosomal cysteine proteinase that may participate in the degradation of antigenic proteins to peptides for presentation on MHC class II molecules. The encoded protein can function as an elastase over a broad pH range in alveolar macrophages. Alternatively spliced transcript variants encoding distinct isoforms have been found for this gene. [provided by RefSeq, Dec 2010] (NCBI Entrez Gene Database, 1520)
Link: https://ncbi.nlm.nih.gov/gene/1520
